# HD Up-Regulated Genes In Human Blood PMID29652574

Organism: Homo sapiens
Source: Enrichr library HDSigDB Human 2021
Set type: gene signatures collected for Huntington's disease research
Resource: https://www.hdinhd.org/

Genes (330):
SLCO4C1, FBXO22, CXCR4, TXNRD1, FLVCR2, BID, MGLL, SDHB, FKBP1C, GTF2B, MRPL17, MYL9, TPM3, PDIA6, EFHC2, CDV3, DERA, TBCC, ANKRD17, RAB4A, TSC22D1, DYNLT1, FKBP1A, USP10, VWF,
CD36, SIGLEC6, CSNK2A1, PTPN12, GADD45A, TMEM158, SAV1, POLR2J3, FEZ2, COQ2, ATP6V1D, BMP6, HK2, FHL1, POLR2J2, CTSC, ATP9A, TNFSF8, TBC1D8, WASF3, GLIPR1, NCK2, SPARC, VAV3, SRGN,
FGL2, DMAC2L, TOR3A, TNS3, GP1BA, ZFP36L2, KLF13, MS4A6A, CD33, NME7, ANXA3, CCNC, PF4V1, NUSAP1, SH3GLB1, H2AC4, RHEB, NAIP, ATP6V1E1, NEK3, ADCY7, TOP2A, CEBPA, PDK4, PRDX1,
VIM, MMD, NFATC1, RAF1, SPCS3, SMCHD1, ARMC8, USP48, WBP4, POLR2J, THNSL2, GPR137B, CXCL6, EPB41L3, GLRX3, SLC39A6, SCAMP4, PIK3C2A, ERICH1, GNG11, ACVR1B, APP, PPM1A, TMBIM4, DNAJA1,
VCL, SAT1, CD302, NUP50, TMSB10, VNN1, CAVIN2, SNAP23, STK17B, NFIB, CHN2, IKZF5, ENY2, ZNF143, ANAPC13, TP53BP2, UBA3, RTN4, CHMP5, UNC50, ALOX12, PF4, FTL, GRAP2, TMF1,
FOS, KCTD20, PGRMC1, EGLN1, VPS54, MTERF1, PDSS1, RPS6KA3, DNAJB6, ERBIN, SNX3, RHOB, ETFA, NFE2L2, RP2, SFT2D2, CNBP, SPTLC2, MAP1LC3B2, PLEKHF2, IFNGR2, OGFRL1, ALDH2, TSNAX, NAT2,
GTF2A2, HUS1, HBP1, GABARAPL2, NAMPT, HERPUD1, F13A1, GTF2H3, ABHD5, NQO2, SLC9D1, SDCBP, TRIM24, RAB27A, CTSZ, MAD2L1BP, PARP4, CEMIP2, ATP5PB, WIPF1, TUBB1, CD9, BIK, STAU1, COX6A1,
PDCD6, SNRPD1, PSEN1, NUDT9, RAB5C, CTDSPL, ENSA, MNDA, FAM131A, VPS35, ITM2B, UCHL3, RWDD3, NPL, MYOF, WIPI1, WDR47, SLC16A6, NR3C1, COX7A2P2, TPST1, MAP1LC3B, LACTB2, HMGB2, SRP19,
TMEM144, SFTPB, GET1, BCL10, ABHD3, ANXA1, BLM, POMT2, GCH1, NOP10, RGS2, CHIC2, ETV3, TSC22D3, NTAN1, DUSP1, STX7, CTNNA1, WRNIP1, SAP30L, CA2, CKLF, PPBP, SSB, HSD17B4,
YME1L1, LYST, ST3GAL6, HPSE, CHMP1B, APIP, CCT6A, ACSM3, GLRX, CYP2U1, SDHD, PDHA1, PIGF, DBI, CPVL, ZC3H7A, ABCA1, LIN7A, UBE2G1, TAF12, SCPEP1, ROCK1, CLEC4A, WAC, BET1,
MED13L, ALG13, ASGR2, SAP30, CASD1, IDH1, SLC35F5, ATP5F1C, PEX13, PTPRO, ZBTB35, IGFBP2, CLEC1B, H2BC11, COX17, MRPL18, ARPC2, SRP14, STX11, TXN, MAP4K4, RAE1, COX7A2, NAT1, EAF2,
TMEM165, LIMS1, HTRA2, MFSD1, MAX, CREB3, IL24, CXCL5, MAFB, PYHIN1, THAP1, PTGS1, CDKN2D, RSU1, RCHY1, CSNK2A3, EPB41L5, SPG21, ATP6V0E1, H2AC8, PELI1, EPOR, AP3S1, MTHFS, ITGB5,
MS4A6E, PRDX3, TSPAN9, HNRNPK, SAMD14, JTB, TTF2, PPFIA1, COL8A2, PRKAG2, PPP2CB, RTN1, DNAJC7, PSMD10, PRPF40A, ME2, ARF4, ARPC3, FBXL5, DICER1, MGAT4B, NUP214, SUCLA2, SAMSN1, MRPL39,
SNRPB2, CYP1B1, IER5, MLLT10, TPM1

Study: PMID:29652574
